Perturbed factor: AGO2 (DataSet_02_132)
Species: Homo sapiens
Database: KnockTF
Method: differential expression after knockdown or knockout of a transcription factor or cofactor; direction is not given

Most changed genes, in the source's order (500):
GSDME, MYO15B, ACSM2B, CPZ, CSTA, VLDLR, SVIL, SEMA3C, SIPA1L2, RGS3, LILRA2, DDX43, BEST1, PNCK, TPD52, SGCG, PPP1R1C, NHSL1, ACVRL1, G0S2, ABCA4, INHBE, TMEM140, DRC3, GRIK5,
SCN4A, UNC5B, ANK2, FGG, MYH15, ALDH3B1, NKX3-2, TG, SUN3, ASS1, SH3TC1, SERPINC1, EFEMP2, CHRFAM7A, IL20RB, PADI4, ITGA6, COL7A1, RNF144B, TF, FBXO32, PATJ, FMN1, ATP13A4, RGL3,
ATP8B1, VWF, KASH5, ANKFN1, ATP6V1C2, UBASH3B, CEACAM19, THRSP, PAPPA, COXFA4L2, CD72, FHL1, PAG1, TRPM3, NCF4, SLC1A2, PTPRK, LRATD2, COL6A3, RASL10A, MYBPC2, LPA, ARHGAP44, ASB15, TMEM169,
LOC100129138, PRSS2, CATSPER1, POPDC2, ABTB1, PAPPA2, CACNA1F, KLHL29, NLRC5, ACSM1, HECW2, ZNF296, CREB3L3, FARP1, CD300A, TM6SF1, ESPN, PAEP, ATL1, CYFIP2, SYT1, PIP5KL1, PHGDH, NECTIN1, EYS,
JAKMIP3, IZUMO1, TTLL1, RUNX2, PNPLA3, CDH23, SLC35F3, AKNA, ALDH1L2, ATP8A2, TCP11L2, FERMT2, ANKRD24, IL5RA, TRIM2, ERG, CNTNAP2, SLFN13, LTF, CCDC144BP, LSP1, ABAT, ARSD, SYT13, APC2,
ZNF470, MYBPHL, LAMA2, DNAH3, BCHE, KCNK2, PARVG, ABLIM3, EPDR1, ADM2, TMEM125, FLT1, MYH7B, ZFHX2, FAM107B, HDAC9, GSDMC, ABTB2, ALDH1L1, DDIT4, MDGA1, CHAC1, NEFH, CFP, DOCK10,
C3, CA3, NR3C2, ROBO1, REPS2, TMEM229B, CALR3, YPEL1, DENND2B, PLEKHA7, TSC22D3, KHDC1L, ADAM32, PLEKHG6, CSGALNACT1, MGAM, HEPACAM2, AGAP2, ULBP1, TECTA, ETNK2, RNF175, A2M, ZBTB20, PRDM9,
KCNG1, C2orf78, TLCD2, FOXP3, RNF113B, REEP2, APOL6, TAC1, EPB41L4A, EPHA2, GRIN2C, SAMD11, ARHGEF33, PRSS8, LAMB3, PPP1R3C, LARGE1, H2BC3, TBC1D8, CAPN5, PLA2G2C, AMT, LAMP3, PIGZ, GDF2,
FAM106A, RAPGEF3, DKKL1, LRRTM2, TUBA3E, KIF26B, TRIM46, LDHD, KIF5C, BACE2, BAIAP3, CCDC80, ANTXR1, ITGAX, NHLH1, PLAAT4, DGCR6, PTGDS, NR1D1, SPRR2D, IL23A, PPFIA4, THAP10, LIPC, MLXIPL,
CTH, NEBL, ITGA3, ZNF532, PCDH12, KLF12, KCNH3, MAT1A, PPP1R3A, ACTC1, CILP2, ZNF404, GDF15, SPINK4, CDH26, TBC1D10C, SCNN1D, GABRG1, P4HTM, CNGA1, NEIL1, RUNX1T1, ALPK1, AGBL2, YPEL3,
TNNC1, SH3BGR, NPC1L1, SUSD2, NCF2, BICC1, SYT14, CDHR1, CCDC148, A2ML1, NMUR1, KCNH8, OXCT2, SOX18, ZC3H6, TNFRSF9, FUT1, SLC60A1, RRN3P2, LGI4, TTC39A, DNAJB13, CYTIP, IL15, BEX2,
HSPA12A, EPS8L3, FCGBP, BCL3, SYTL1, MARCKS, CD164L2, WWTR1, GJC3, EPAS1, VCAN, MAP3K13, GABRG2, OPRL1, PRAF2, MFAP3L, ZNF630, BEGAIN, PAX6, TNFRSF14, ETV7, CTXN1, SYTL5, WASF3, LRRC32,
SLC2A6, C1QTNF6, COL15A1, ALOX12, SIGLEC10, F2RL2, DLGAP1, GJC2, TP53INP1, SPEF2, MESP2, MET, ABCA17P, NDRG1, CDS1, REN, CAPS, CLDND2, NPAS1, ARHGAP23, JDP2, RNF122, ROS1, PRUNE2, NKD1,
NUP210L, CNIH3, CACNA2D4, SPARCL1, KCTD12, SLIT1, ZSCAN5B, NCR3, ROBO3, CYRIA, PLEKHH2, GJC1, ZNF331, CD163L1, LINC02897, DCN, ALOX5, TNFRSF10B, CRIP3, WDR31, MOV10L1, COL9A2, RNF208, DISP1, NLRP7,
ATG16L2, SPAG6, SNORA9, SERF1A, FBLN2, GLI1, HAPLN2, KCNH4, KRTCAP3, PCK2, MX2, NIBAN1, DDN, CDH1, ABLIM1, B3GAT1, CRYBG1, RECK, FLJ44511, TBX15, CPAMD8, LY96, C5, TNFSF13, SCN8A,
SGK2, COL6A4P1, ABCB4, AEBP1, TPH2, ANKRD31, SYN2, GPT2, CRYL1, LY75, REEP1, GCKR, AADAT, CCNG2, GPR137B, METTL27, PELI2, HSPA1A, IL17RE, AKT3, MS4A2, ARHGEF26, BCAN, BMERB1, CSF3R,
COL6A2, ANXA3, HPX, PSG8, KCNMA1, CIMAP1D, SH3BP2, PLB1, GPAT2, NXN, ACRBP, SERPINE1, CPA5, KCNE3, ACOT11, FGL1, L1CAM, TUBA1A, VEGFA, TTC39B, BTBD19, SESN2, PTGS2, CDH7, IGSF9,
FOXA2, RIPK3, ASCL1, TMEM132B, ANKRD30A, MARVELD2, SLC5A10, SH3RF1, RSPH10B, CSMD3, ABCG4, NLRP6, CYP4F2, S1PR3, CTSE, UGT1A10, PDCD4, C2, SH3KBP1, SLC7A11, LOXL3, PIK3C2B, NAALADL2, ASTN1, H6PD,
ZNF334, ADORA2A, DNAJC22, LRFN4, MEG3, MS4A3, HSPA1B, TMEM232, CDK18, NBR2, F2RL1, ADAM11, CD247, GTPBP2, AHDC1, CLUL1, BSPRY, SPOCD1, AFF2, CALML6, TMEM145, DRC10, CLCNKB, ACTA2, PLXNB3,
RFX1, FCRLA, MME, ARG2, PPM1M, COL9A3, N4BP2L1, FREM1, GABRB3, FNDC4, TCN1, PPP3CA-DT, ATP2A1, CHD5, CDH8, BMF, PABPC1L, LOC100134368, H3C12, PTCH2, CELF5, EFCAB6, ERC2, SLC2A10, PCDHGA7
